Set: LJP005 SKBR3 3H-crizotinib-0.37
Species: Homo sapiens
Database: Enrichr library LINCS L1000 Chem Pert
Set type: genes differentially expressed after treatment with a drug or compound
Resource: https://clue.io/

Up-regulated or higher (26):
- FOS (Fos proto-oncogene, AP-1 transcription factor subunit)
- EGR2 (early growth response 2)
- STK17A (serine/threonine kinase 17a)
- PHLDA1 (pleckstrin homology like domain family A member 1)
- SLC39A8 (solute carrier family 39 member 8)
- MLPH (melanophilin)
- XIST (X inactive specific transcript)
- MSMO1 (methylsterol monooxygenase 1)
- ALCAM (activated leukocyte cell adhesion molecule)
- JCHAIN (joining chain of multimeric IgA and IgM)
- RGCC (regulator of cell cycle)
- SEL1L3 (SEL1L family member 3)
- LIF (LIF interleukin 6 family cytokine)
- AZGP1 (alpha-2-glycoprotein 1, zinc-binding)
- CCL4 (C-C motif chemokine ligand 4)
- LGALS3BP (galectin 3 binding protein)
- ADO (2-aminoethanethiol dioxygenase)
- CHN1 (chimerin 1)
- RRAS2 (RAS related 2)
- PTGDS (prostaglandin D2 synthase)
- HMGCS1 (3-hydroxy-3-methylglutaryl-CoA synthase 1)
- CHI3L1 (chitinase 3 like 1)
- DUSP4 (dual specificity phosphatase 4)
- DUSP5 (dual specificity phosphatase 5)
- MAFF (MAF bZIP transcription factor F)
- CCL5 (C-C motif chemokine ligand 5)

Down-regulated or lower (26):
- ABCA1 (ATP binding cassette subfamily A member 1)
- ADM (adrenomedullin)
- ARHGDIB (Rho GDP dissociation inhibitor beta)
- ASPN (asporin)
- COL3A1 (collagen type III alpha 1 chain)
- COTL1 (coactosin like F-actin binding protein 1)
- CXCL14 (C-X-C motif chemokine ligand 14)
- DDX3Y (DEAD-box helicase 3 Y-linked)
- FBXO21 (F-box protein 21)
- FCGBP (Fc gamma binding protein)
- HMGA2 (high mobility group AT-hook 2)
- HSPA2 (heat shock protein family A (Hsp70) member 2)
- IGFBP5 (insulin like growth factor binding protein 5)
- LOX (lysyl oxidase)
- MAPKAPK5 (MAPK activated protein kinase 5)
- MECOM (MDS1 and EVI1 complex locus)
- MGP (matrix Gla protein)
- MTUS1 (microtubule associated scaffold protein 1)
- NRN1 (neuritin 1)
- OLFM1 (olfactomedin 1)
- PLEKHA5 (pleckstrin homology domain containing A5)
- PSPH (phosphoserine phosphatase)
- PXDN (peroxidasin)
- RIN2 (Ras and Rab interactor 2)
- SPP1 (secreted phosphoprotein 1)
- TGFBI (transforming growth factor beta induced)
